Set: Dexmedetomidine_SW 900
Species: Homo sapiens
Database: Harmonizome dataset Tahoe Therapeutics Tahoe 100M Perturbation Atlas
Description: Dexmedetomidine perturbation in SW 900 cell line (Tahoe Therapeutics)
Set type: drug perturbation
Association: gene-drug perturbation associations by differential expression of gene following drug perturbation
Measurement: gene expression by RNA-seq

Increased expression (100):
MT2A HIF1A NAMPT RBM25 OGA WDR45B RBM39 PRRC2C SMOX RPS12 RNF145 NAP1L1 RPS29 BHLHE40 PIM3 RPL37A TPR YBX3 PNISR GPCPD1 SUPT5H UQCRB TAF1D RAB6A PPP2R2A
RPL26 PER1 RPLP1 RPL13A NUCKS1 DDIT4 DHX9 NUP58 H1-0 EEF2 GPRC5A LENG8 HNRNPH1 MT1X EWSR1 RPL32 ACBD3 RPS20 BAZ2A KDM3A NPEPPS HOMER2 RPS3 RSRC2 PPDPF
NOP58 SDC4 FBXL5 MARCHF6 RPS21 LUC7L3 RPL5 RPS19 RPL9 UBA6 PELO EMSY CDC27 UGCG TCF25 RPS8 PABPN1 RPL38 CKAP2 WAC SF1 NEK7 RPS2 RIPK2 EIF1
PCBP2 FOSL1 ARID2 FTH1 CD163L1 LUC7L2 ZC3H15 RPS24 USP3 FOXJ3 HNRNPA1 WTAP RPL28 SRRM1 SLC25A36 RPL23A SARNP B4GALT5 PFDN2 ARGLU1 RPL12 XPO1 CABIN1 TPT1 DNAJC2

Decreased expression (100):
FN1, NRG1, HMGA2, PTGS2, ASPH, EXT1, GLIS3, CANX, TRIO, GBE1, VCL, HSP90B1, EFNA5, ZSWIM6, ITGA2, KCNMA1, FNDC3B, ITGA1, SQSTM1, LIMCH1, P4HB, HIPK2, INTS6, RAI14, SLC5A3,
STC2, GAPDH, SYT1, PLIN2, CYP1B1, AEBP2, PHLDA1, ERRFI1, KCNQ5, ATP2B1, GRB10, MRPS6, HSP90AA1, DCBLD2, MAP1B, NDRG1, PLOD2, IFI27, PDE4D, GPC6, ENO1, HERC4, AHR, MBD5, MBNL1,
GPATCH2L, SPDYA, PRKCA, MAML2, SFTPA2, CADM1, APLP2, ZFP36L1, PTK2, RASAL2, ATP1B1, ZC3HAV1, TAS2R14, CDH11, ZBTB20, B2M, AKAP12, APBB2, SEMA4A, LOXL2, DST, PLCB1, MCL1, LTBP1, HIVEP2,
SLC35F3, AGAP1, NRP1, TBC1D8, PLEKHA5, TNS3, HMGA1, SCD, ARIH1, ASH1L, MYOF, IGFBP3, P4HA1, BIRC6, RAD51B, LRRC23, GOLGB1, SMYD3, SOX5, ACTG1, ARHGAP35, NPAS2, LOX, TMEM156, LYST
